Set: LJP006 HME1 3H-A443654-3.33
Species: Homo sapiens
Database: Enrichr library LINCS L1000 Chem Pert
Set type: genes differentially expressed after treatment with a drug or compound
Resource: https://clue.io/

Up-regulated or higher (20):
- ACSL5 (acyl-CoA synthetase long chain family member 5)
- ALCAM (activated leukocyte cell adhesion molecule)
- ALDH2 (aldehyde dehydrogenase 2 family member)
- CDH1 (cadherin 1)
- CHI3L1 (chitinase 3 like 1)
- CP (ceruloplasmin)
- CYFIP2 (cytoplasmic FMR1 interacting protein 2)
- ENPP1 (ectonucleotide pyrophosphatase/phosphodiesterase 1)
- EPCAM (epithelial cell adhesion molecule)
- F13A1 (coagulation factor XIII A chain)
- FCER1A (Fc epsilon receptor Ia)
- GALNT12 (polypeptide N-acetylgalactosaminyltransferase 12)
- LXN (latexin)
- MARCKSL1 (MARCKS like 1)
- NTS (neurotensin)
- PRKAR2B (protein kinase cAMP-dependent type II regulatory subunit beta)
- RARRES1 (retinoic acid receptor responder 1)
- RGS10 (regulator of G protein signaling 10)
- TBX2 (T-box transcription factor 2)
- TBXA2R (thromboxane A2 receptor)

Down-regulated or lower (93):
ADM, ADRB2, AMOTL2, ANXA1, APOLD1, AREG, ARID5B, ATF3, BHLHE40, BIRC3, BTG1, BTG2, CCN2, CCND2, CCNG2, CDC25A, CDKN1B, CHIC2, CSGALNACT1, CXCL8, DDIT4, DNAJB1, DNAJB9, DST, DUSP1,
DUSP4, DUSP5, FOSL1, FZD7, GADD45A, GAS1, HES1, HMOX1, HOXA5, HSPA6, IER3, IER5, JAG1, JUN, JUNB, KDM3A, KLF4, KLF6, KLHL9, KRT14, KRT6B, LDLR, MAFB, MAFF, MARCKS,
MCL1, MED17, MYC, NAMPT, NFKBIA, NIBAN1, NR4A2, NR4A3, NRIP1, NRN1, NTRK2, PDE4B, PDGFA, PFKFB3, PHLDA1, PTGER4, PTHLH, PTX3, RGS1, RGS2, RHOB, RND3, SAT1, SCGB2A2, SDC4,
SERPINB2, SGK1, SIK1, SOX4, SPRY2, TACSTD2, TCF7L2, TFPI2, TGIF1, TIPARP, TNFAIP3, TUBB2A, UPP1, VCAN, ZBTB20, ZFAND5, ZFP36, ZFP36L2
